UGT8
Homo sapiens, CM4AI KOLF21J CRISPRi Gene Perturbation Atlas, Harmonizome

Up-regulated genes (244):
HLA-DPA1, NOX1, INSYN1, PCDHB6, TMEM132E, NXPE2, LRRC55, INSRR, OLFM4, KCNIP3, IL22RA1, FGF21, CXCL13, GP1BB, ZSCAN31, BEST3, CCDC198, MAP3K7CL, ENPP6, ZC3H3, CCNA1, IL17C, NPSR1, CXCR2, PAX3,
MSANTD1, NEDD9, MC5R, LY6H, CES4A, ZFAND2B, HRCT1, GATA5, MCC, PDK2, TSSK4, NUDT17, ATP13A2, FIMP1, WDR93, RNASE9, LGALS7B, MFAP5, TCP11, C1QTNF1, ZBTB35, KCNA6, PPP1R14B, MMP3, TAS2R3,
PTGS1, GPR83, AMER3, CABCOCO1, ETV3L, KRTAP13-4, ARF5, VSIG10L2, KCNN4, MAPK8IP2, GYS2, TBC1D16, PADI3, CHCHD10, KLHDC1, GPRC5A, FAM20B, LOC128125816, CWH43, NTN3, UTS2R, C7orf57, COX7A1, PRTN3, PCDHAC1,
TBX15, C3orf22, PAPOLB, PRSS36, OLA1, RAP2B, TAS2R31, SIGLEC1, C1orf232, SLC22A11, PITX1, TMEM225B, NLRP4, TEFM, CFAP299, CCKBR, TSGA13, PARP10, GAK, TMEM119, RPE65, HINFP, RPS28, IGFBP7, DMTF1,
IGF2, OR2A25, MSANTD5, PLEKHD1, NTN5, POLG2, APOL6, AHI1, TRNAU1AP, TPCN2, ZPBP, ITIH6, UGT2A1, ACTR3C, ARMC12, GOLGA8K, RABGGTB, CIMIP2B, IGSF10, OR10AG1, LCAT, PCDHA7, HRH1, DEFB124, MFSD11,
CLC, HBZ, IFT70A, STKLD1, PPBP, ADGRE2, DIO3, CEACAM16, PAXIP1, GNAT3, CIMIP4, COL19A1, CBLN3, SLC5A7, SLC25A1, TJAP1, KCNJ15, CD9, GPAA1, CHI3L1, GNG5B, IQCK, FRK, GMPPA, GALR3,
GABRR1, CTF1, CHRNB4, BLID, CYP4B1, GJA4, NTRK2, HSD3B7, PNLIPRP3, INCA1, CREB3L1, TWIST2, STMN4, LMO1, TXN2, CHAT, C6orf118, EGR1, KDM4B, GPLD1, UBAC1, RPL39, GOLGA8H, SLCO1C1, NGB,
MYL10, PLEKHM1, NOTCH4, CIMIP7, PNOC, ZNF735, HIGD1C, CARD9, TMEM215, IDO2, HAMP, DCLK3, TRPM8, LAPTM5, GMFG, QNG1, MTIF2, C19orf73, IL2RG, SOX30, MMS19, SLC22A10, TNR, DLGAP1, PRSS21,
APOB, CFAP126, TPBGL, ZNF334, CHRM4, LGALS4, GDF9, MUC6, MOBP, EPX, ANKRD62, VSTM2A, KLHDC8A, PHF7, NAGLU, CRIP1, RHEX, HDC, B3GNT4, KCNH4, CCDC187, OR14A2, LPCAT3, ERVV-1, NAV1,
TIMD4, PRAP1, UBQLNL, OR10A6, KRTAP5-10, GREP1, ENTPD5, KCNK3, PCDHGA2, IL1R1, ZAN, GGACT, WFDC8, TIGD3, CHRNG, ERVV-2, DRC10, MUC16, RBM4
